# CPC020 VCAP 24H-BRD-K37194137-10.0

Organism: Homo sapiens
Source: Enrichr library LINCS L1000 Chem Pert
Set type: genes differentially expressed after treatment with a drug or compound
Resource: https://clue.io/

Up-regulated or higher (84):
- DYNLL1 (dynein light chain LC8-type 1)
- ADH5 (alcohol dehydrogenase 5 (class III), chi polypeptide)
- BAX (BCL2 associated X, apoptosis regulator)
- PIGB (phosphatidylinositol glycan anchor biosynthesis class B)
- PRDX3 (peroxiredoxin 3)
- NFYA (nuclear transcription factor Y subunit alpha)
- ABI2 (abl interactor 2)
- RFC5 (replication factor C subunit 5)
- INF2 (inverted formin 2)
- FERMT2 (FERM domain containing kindlin 2)
- UBE2J1 (ubiquitin conjugating enzyme E2 J1)
- BIN3 (bridging integrator 3)
- MFSD1 (major facilitator superfamily domain containing 1)
- KCND2 (potassium voltage-gated channel subfamily D member 2)
- MELK (maternal embryonic leucine zipper kinase)
- ASGR1 (asialoglycoprotein receptor 1)
- GPR161 (G protein-coupled receptor 161)
- GFAP (glial fibrillary acidic protein)
- CHRD (chordin)
- B9D2 (B9 domain containing 2)
- EZH1 (enhancer of zeste 1 polycomb repressive complex 2 subunit)
- EIF1AX (eukaryotic translation initiation factor 1A X-linked)
- CEBPD (CCAAT enhancer binding protein delta)
- ACSBG1 (acyl-CoA synthetase bubblegum family member 1)
- ATF7IP (activating transcription factor 7 interacting protein)
- P2RY13 (purinergic receptor P2Y13)
- ADCYAP1 (adenylate cyclase activating polypeptide 1)
- EIF5B (eukaryotic translation initiation factor 5B)
- CLCNKB (chloride voltage-gated channel Kb)
- PAFAH1B1 (platelet activating factor acetylhydrolase 1b regulatory subunit 1)
- SLCO5A1 (solute carrier organic anion transporter family member 5A1)
- ALOX5AP (arachidonate 5-lipoxygenase activating protein)
- CEP72 (centrosomal protein 72)
- CNTNAP2 (contactin associated protein 2)
- CFH (complement factor H)
- ZNF329 (zinc finger protein 329)
- PLS1 (plastin 1)
- ARHGAP35 (Rho GTPase activating protein 35)
- ITGB5 (integrin subunit beta 5)
- MOG (myelin oligodendrocyte glycoprotein)
- TRIM2 (tripartite motif containing 2)
- CCDC144A (coiled-coil domain containing 144A)
- SFRP1 (secreted frizzled related protein 1)
- TM4SF1 (transmembrane 4 L six family member 1)
- CREBBP (CREB binding lysine acetyltransferase)
- IQGAP1 (IQ motif containing GTPase activating protein 1)
- CDC14A (cell division cycle 14A)
- CYP2R1 (cytochrome P450 family 2 subfamily R member 1)
- TRAPPC6A (trafficking protein particle complex subunit 6A)
- CYLD (CYLD lysine 63 deubiquitinase)
- DPM2 (dolichyl-phosphate mannosyltransferase subunit 2, regulatory)
- COPS7B (COP9 signalosome subunit 7B)
- CLCN7 (Cl-/H+ antiporter 7)
- APOC1 (apolipoprotein C1)
- TUBB6 (tubulin beta 6 class V)
- HUNK (hormonally up-regulated Neu-associated kinase)
- ATN1 (atrophin 1)
- SPIDR (scaffold protein involved in DNA repair)
- ADCY9 (adenylate cyclase 9)
- DNMT1 (DNA methyltransferase 1)
- ACKR4 (atypical chemokine receptor 4)
- CCNA2 (cyclin A2)
- ME2 (malic enzyme 2)
- NUP210 (nucleoporin 210)
- DGAT1 (diacylglycerol O-acyltransferase 1)
- ARHGEF3 (Rho guanine nucleotide exchange factor 3)
- PVR (PVR cell adhesion molecule)
- HLF (HLF transcription factor, PAR bZIP family member)
- MARS1 (methionyl-tRNA synthetase 1)
- EPAS1 (endothelial PAS domain protein 1)
- SPAG4 (sperm associated antigen 4)
- CAPZB (capping actin protein of muscle Z-line subunit beta)
- MRM1 (mitochondrial rRNA methyltransferase 1)
- EFCAB11 (EF-hand calcium binding domain 11)
- AKAP13 (A-kinase anchoring protein 13)
- DLEC1 (DLEC1 cilia and flagella associated protein)
- GPD2 (glycerol-3-phosphate dehydrogenase 2)
- BAIAP2 (BAR/IMD domain containing adaptor protein 2)
- EDEM3 (ER degradation enhancing alpha-mannosidase like protein 3)
- DCN (decorin)
- HSPH1 (heat shock protein family H (Hsp110) member 1)
- PPP2R5D (protein phosphatase 2 regulatory subunit B'delta)
- NOTCH1 (notch receptor 1)
- ABI3BP (ABI family member 3 binding protein)

Down-regulated or lower (107):
- ABHD2 (abhydrolase domain containing 2, acylglycerol lipase)
- ADAM5 (ADAM metallopeptidase domain 5 (pseudogene))
- ADCY1 (adenylate cyclase 1)
- ADGRA2 (adhesion G protein-coupled receptor A2)
- ADGRE3 (adhesion G protein-coupled receptor E3)
- ADI1 (acireductone dioxygenase 1)
- ADM (adrenomedullin)
- ADSS2 (adenylosuccinate synthase 2)
- AKT1 (AKT serine/threonine kinase 1)
- ALAD (aminolevulinate dehydratase)
- AMBRA1 (autophagy and beclin 1 regulator 1)
- AMH (anti-Mullerian hormone)
- ANO10 (anoctamin 10)
- APOC4 (apolipoprotein C4)
- APPBP2 (amyloid beta precursor protein binding protein 2)
- ARAP3 (ArfGAP with RhoGAP domain, ankyrin repeat and PH domain 3)
- ARF1 (ARF GTPase 1)
- ARHGAP26 (Rho GTPase activating protein 26)
- ARIH2 (ariadne RBR E3 ubiquitin protein ligase 2)
- ARL1 (ARF like GTPase 1)
- ARMC8 (armadillo repeat containing 8)
- ARSB (arylsulfatase B)
- ATP5MJ (ATP synthase membrane subunit j)
- ATP6V1D (ATPase H+ transporting V1 subunit D)
- ATP8B2 (ATPase phospholipid transporting 8B2)
- BCL6 (BCL6 transcription repressor)
- BTN3A1 (butyrophilin subfamily 3 member A1)
- CACNG2 (calcium voltage-gated channel auxiliary subunit gamma 2)
- CAPN2 (calpain 2)
- CAPZB (capping actin protein of muscle Z-line subunit beta)
- CARD8 (caspase recruitment domain family member 8)
- CCNC (cyclin C)
- CD47 (CD47 molecule)
- CD6 (CD6 molecule)
- CDKL5 (cyclin dependent kinase like 5)
- CDKN2D (cyclin dependent kinase inhibitor 2D)
- CGREF1 (cell growth regulator with EF-hand domain 1)
- CHD3 (chromodomain helicase DNA binding protein 3)
- CHRNA2 (cholinergic receptor nicotinic alpha 2 subunit)
- CLK4 (CDC like kinase 4)
- CNOT4 (CCR4-NOT transcription complex subunit 4)
- CNTNAP1 (contactin associated protein 1)
- COA1 (cytochrome c oxidase assembly factor 1)
- COL4A6 (collagen type IV alpha 6 chain)
- COPZ1 (coat protein complex I subunit zeta 1)
- CRYBB1 (crystallin beta B1)
- CYBA (cytochrome b-245 alpha chain)
- DCAKD (dephospho-CoA kinase domain containing)
- DEGS1 (delta 4-desaturase, sphingolipid 1)
- DENR (density regulated re-initiation and release factor)
- DLGAP1 (DLG associated protein 1)
- DPY19L2P2 (DPY19L2 pseudogene 2)
- DSP (desmoplakin)
- DUSP3 (dual specificity phosphatase 3)
- EED (embryonic ectoderm development)
- EIF4EBP1 (eukaryotic translation initiation factor 4E binding protein 1)
- ELK4 (ETS transcription factor ELK4)
- FAXDC2 (fatty acid hydroxylase domain containing 2)
- FGFR1 (fibroblast growth factor receptor 1)
- FOLH1 (folate hydrolase 1)
- GABRG2 (gamma-aminobutyric acid type A receptor subunit gamma2)
- GABRR2 (gamma-aminobutyric acid type A receptor subunit rho2)
- GDF2 (growth differentiation factor 2)
- GK (glycerol kinase)
- GMIP (GEM interacting protein)
- GNB3 (G protein subunit beta 3)
- GPX7 (glutathione peroxidase 7)
- GRK3 (G protein-coupled receptor kinase 3)
- GTPBP4 (GTP binding protein 4)
- GUCY1A2 (guanylate cyclase 1 soluble subunit alpha 2)
- H2AC4 (H2A clustered histone 4)
- H2AC6 (H2A clustered histone 6)
- H2BC5 (H2B clustered histone 5)
- HAUS7 (HAUS augmin like complex subunit 7)
- HGF (hepatocyte growth factor)
- HNRNPC (heterogeneous nuclear ribonucleoprotein C)
- HSPA1A (heat shock protein family A (Hsp70) member 1A)
- IKBKE (inhibitor of nuclear factor kappa B kinase subunit epsilon)
- IL1B (interleukin 1 beta)
- ITGBL1 (integrin subunit beta like 1)
- KIF14 (kinesin family member 14)
- KIFBP (kinesin family binding protein)
- LAGE3 (L antigen family member 3)
- LINC00652 (long independently transcribed non-coding RNA 652)
- LRP10 (LDL receptor related protein 10)
- MYL9 (myosin light chain 9)
- NR3C1 (nuclear receptor subfamily 3 group C member 1)
- OXCT1 (3-oxoacid CoA-transferase 1)
- PIP4K2B (phosphatidylinositol-5-phosphate 4-kinase type 2 beta)
- PLEKHH3 (pleckstrin homology, MyTH4 and FERM domain containing H3)
- PPP1R13B (protein phosphatase 1 regulatory subunit 13B)
- PRAMEF11 (PRAME family member 11)
- PRAMEF12 (PRAME family member 12)
- PSME2 (proteasome activator subunit 2)
- PSMG1 (proteasome assembly chaperone 1)
- RAB31 (RAB31, member RAS oncogene family)
- RECK (reversion inducing cysteine rich protein with kazal motifs)
- SHB (SH2 domain containing adaptor protein B)
- SMNDC1 (survival motor neuron domain containing 1)
- SNHG20 (small nucleolar RNA host gene 20)
- SPTAN1 (spectrin alpha, non-erythrocytic 1)
- STAT5B (signal transducer and activator of transcription 5B)
- TGFBR2 (transforming growth factor beta receptor 2)
- TIMM17B (translocase of inner mitochondrial membrane 17B)
- TRAPPC13 (trafficking protein particle complex subunit 13)
- TSLIG2 (tRNA splicing ligase complex subunit 2)
- ZC2HC1C (zinc finger C2HC-type containing 1C)
